Organism: Homo sapiens
Source: Harmonizome dataset CMAP Signatures of Differentially Expressed Genes for Small Molecules
Set type: small molecule perturbation
Association: gene-small molecule associations by differential expression of gene following small molecule perturbation
Measurement: gene expression by microarray

Increased expression (98):
PSCA, ALOX5, KDM5B, FLRT2, SAMD4A, CAMK4, SDC2, DSTYK, RUSC2, TSC22D2, TRD, DNAJA4, LRCH4, CUL7, VCX2, PRKCB, ALDH7A1, SLC13A3, LINC00472, PDIA2, PPFIBP2, GCGR, NAG18, CHRNA6, BCO1,
SYNPO2L, TJAP1, SLC30A3, STK24, CDX1, NYNRIN, ERC2-IT1, RPL23AP32, MVB12B, GSN, RAB6B, POU6F1, MYH11, GFER, FOXE1, ANGPT4, PTPRO, GPX5, TAAR5, INKA2, DBP, PRAMEF11, NTM, RUNX1, ATP10B,
EDA, OR2B6, HERC3, EMP1, KLHL25, CARF, HHLA1, PCDHGA10, DLK1, CCDC28B, RHBG, PEX26, DPP4, PSG6, LRRN3, HROB, CSNK1G1, SLC1A6, PHF8, KCNJ5, CTSZ, FN1, ATF6B, OR2H2, MED16,
VWA5A, APOBEC1, EXPH5, CA6, EGFL7, SYT12, ZNF3, H3C7, SAFB2, MOCS1, HLCS, FGF9, UBE2I, KRT83, PDE4DIP, IGFBP1, HTR1F, PPP2R3B, ATP2A3, CPEB3, AMACR, ICOSLG, ECE1

Decreased expression (99):
- CTSF (cathepsin F)
- ONECUT2 (one cut homeobox 2)
- RIGI (RNA sensor RIG-I)
- ZNF10 (zinc finger protein 10)
- TTLL1 (TTL family tubulin polyglutamylase complex subunit L1)
- IFNAR1 (interferon alpha and beta receptor subunit 1)
- TBC1D19 (TBC1 domain family member 19)
- ZNF212 (zinc finger protein 212)
- NUDT18 (nudix hydrolase 18)
- ZNF532 (zinc finger protein 532)
- MRPL17 (mitochondrial ribosomal protein L17)
- CPB1 (carboxypeptidase B1)
- TLR5 (toll like receptor 5)
- ITGA3 (integrin subunit alpha 3)
- IRF2BP1 (interferon regulatory factor 2 binding protein 1)
- AKT2 (AKT serine/threonine kinase 2)
- CBX8 (chromobox 8)
- BHLHE41 (basic helix-loop-helix family member e41)
- CHST8 (carbohydrate sulfotransferase 8)
- GABRB2 (gamma-aminobutyric acid type A receptor subunit beta2)
- BMP4 (bone morphogenetic protein 4)
- ASIC1 (acid sensing ion channel subunit 1)
- PIK3R2 (phosphoinositide-3-kinase regulatory subunit 2)
- ZNF136 (zinc finger protein 136)
- IPO8 (importin 8)
- FLCN (folliculin)
- EXO5 (exonuclease 5)
- SRPX (sushi repeat containing protein X-linked)
- CNKSR1 (connector enhancer of kinase suppressor of Ras 1)
- PRODH (proline dehydrogenase 1)
- PRKAB2 (protein kinase AMP-activated non-catalytic subunit beta 2)
- PIGN (phosphatidylinositol glycan anchor biosynthesis class N)
- SLN (sarcolipin)
- CDON (cell adhesion associated, oncogene regulated)
- INO80D (INO80 complex subunit D)
- CDKN2D (cyclin dependent kinase inhibitor 2D)
- POLR1F (RNA polymerase I subunit F)
- KCNK12 (potassium two pore domain channel subfamily K member 12)
- ODAD2 (outer dynein arm docking complex subunit 2)
- AKR1B1 (aldo-keto reductase family 1 member B)
- HS3ST3A1 (heparan sulfate-glucosamine 3-sulfotransferase 3A1)
- NECTIN3 (nectin cell adhesion molecule 3)
- UBQLN4 (ubiquilin 4)
- SPAG4 (sperm associated antigen 4)
- PLEKHB1 (pleckstrin homology domain containing B1)
- ALOX15 (arachidonate 15-lipoxygenase)
- DNAJC28 (DnaJ heat shock protein family (Hsp40) member C28)
- SPRYD7 (SPRY domain containing 7)
- SLC25A23 (solute carrier family 25 member 23)
- H4C6 (H4 clustered histone 6)
- RPL13P5 (ribosomal protein L13 pseudogene 5)
- RWDD2A (RWD domain containing 2A)
- ZNF862 (zinc finger protein 862)
- MCOLN1 (mucolipin TRP cation channel 1)
- ZBED8 (zinc finger BED-type containing 8)
- DGAT1 (diacylglycerol O-acyltransferase 1)
- YY2 (YY2 transcription factor)
- RFX7 (regulatory factor X7)
- ANKRD40 (ankyrin repeat domain 40)
- CYP20A1 (cytochrome P450 family 20 subfamily A member 1)
- ATG16L1 (autophagy related 16 like 1)
- DSPP (dentin sialophosphoprotein)
- H2AC13 (H2A clustered histone 13)
- IL22 (interleukin 22)
- SLC3A1 (solute carrier family 3 member 1)
- WLS (Wnt ligand secretion mediator)
- TRPM4 (transient receptor potential cation channel subfamily M member 4)
- PCOTH (prostate and testis expressed opposite C1QTNF9B and MIPEP)
- C19orf73 (chromosome 19 open reading frame 73)
- LZTS3 (leucine zipper tumor suppressor family member 3)
- AUTS2 (activator of transcription and developmental regulator AUTS2)
- FRS2 (fibroblast growth factor receptor substrate 2)
- FGF23 (fibroblast growth factor 23)
- COCH (cochlin)
- TRIM5 (tripartite motif containing 5)
- LMX1B (LIM homeobox transcription factor 1 beta)
- RALGPS2 (Ral GEF with PH domain and SH3 binding motif 2)
- ADTRP (androgen dependent TFPI regulating protein)
- LAMP3 (lysosome associated membrane protein 3)
- MSL1 (MSL complex subunit 1)
- MITF (melanocyte inducing transcription factor)
- MMP3 (matrix metallopeptidase 3)
- CNR2 (cannabinoid receptor 2)
- C5AR2 (complement C5a receptor 2)
- FURIN (furin, paired basic amino acid cleaving enzyme)
- RHOBTB2 (Rho related BTB domain containing 2)
- TMEM183A (transmembrane protein 183A)
- PHLDA3 (pleckstrin homology like domain family A member 3)
- C14orf93 (chromosome 14 open reading frame 93)
- ARRB1 (arrestin beta 1)
- EFNA3 (ephrin A3)
- ACBD4 (acyl-CoA binding domain containing 4)
- RNF39 (ring finger protein 39)
- FGL1 (fibrinogen like 1)
- CACNA1H (calcium voltage-gated channel subunit alpha1 H)
- VAV1 (vav guanine nucleotide exchange factor 1)
- PORCN (porcupine O-acyltransferase)
- ZNF141 (zinc finger protein 141)
- POFUT1 (protein O-fucosyltransferase 1)

Set: karakoline-6059
